# yohimbine-1119

Organism: Homo sapiens
Source: Harmonizome dataset CMAP Signatures of Differentially Expressed Genes for Small Molecules
Set type: small molecule perturbation
Association: gene-small molecule associations by differential expression of gene following small molecule perturbation
Measurement: gene expression by microarray

Increased expression (99):
PRDX2 KCNJ3 RPS28 SOX4 GART KCNG1 SPN CTTN NCSTN APP TRAK1 ARID3A BAZ2A ID3 FKBP14 DNMT3A SLC41A3 FBXL18 ALDH1A3 SLC25A17 SS18 IRF9 MFAP3L CFD VARS1
PPP1R13L INTS1 ING1 STAT5B UGGT2 UBAP1 BLVRA DUSP22 ELMO3 TIMM8A ZNF254 CTNND2 HEATR3 SIKE1 ATXN1 TMED5 PEX26 GPRC5C PIP5K1A PVR KCTD13 NEK2 HES1 PPP1R10 NEK1
KAT5 PCSK6 HCFC1 NF1 RNF19A SLC37A1 CELSR3 CEP63 CYP1A1 DNAH3 LOC100287590 AHR GOLGA2 SUGP2 POLR3G TRAPPC11 TPD52 NR1H3 ZNF451 FOXRED2 ZBTB3 NF2 DTNA BAX PIGV
BAGE ANKRD12 SLC4A7 BCAM BMP7 ZNF318 MZF1 RAB11FIP2 RABEP1 KLHL24 NCDN DRC8 H2AC14 RBM34 TFIP11 TOP3A TGFBR2 ABCA5 NSUN5P1 CYP1B1 SLC38A7 SHB RAB27B ZYX

Decreased expression (99):
AIRIM, ANKFY1, ANO10, ANXA6, AP1B1, ARRB2, ATAD2B, AUH, BATF, BCKDHA, CCSER2, CD320, CDCA4, CDKN2AIP, CENPB, CFAP20, CNP, COCH, CPOX, CRBN, DBNDD1, DDX39A, DENND5A, DPF2, DPY19L4,
ECH1, EFNA4, EIF4A3, ELP3, ERAL1, FBXL14, FUT1, FZD4, GCA, GNAI2, GTPBP6, H3C10, H3C8, HIRIP3, HOXC6, IMMT, KAT7, KLHDC3, KLHL12, KLHL21, LAP3, LOC642236, MAPK3, MCRS1, MICB,
MOCS3, NDUFV1, NEK4, NFS1, NHEJ1, NME6, NPY1R, PDLIM1, PHLDA3, PMVK, POLA1, POLD1, POLR2J2, POP5, PPP6R1, PPT1, PSMD3, PSTPIP2, QARS, RAB17, RAB8B, RBM38, RCOR3, RPRD2, RPS6KA4,
RRP9, RSL24D1, SEC22A, SH3BGR, SLC27A6, SPATA2L, SPATS2, SUZ12P1, TAF15, TBCCD1, TCIRG1, TMEM248, TNIP1, TSPAN13, TSPO, TTC1, TTC27, UBE2M, USP5, WDR44, ZFAND3, ZMAT5, ZNF273, ZNF84
